Gene list: ZINC6198410
Species: Homo sapiens
Database: Harmonizome dataset DeepCoverMOA Drug Mechanisms of Action
Link: https://pubchem.ncbi.nlm.nih.gov/compound/5165428
Set type: drug perturbation
Association: gene-small molecule associations by differential expression of gene following small molecule perturbation
Measurement: protein expression by mass spectrometry

High expression (99):
DNAH12 SBSN PRR5 AZGP1 ALPK3 CAPN6 ASIC1 WDR20 ZNF449 PLEKHG2 SMAD9 SPTBN5 RASSF3 KIAA0753 TFAP4 LRRCC1 FAT4 SLC30A3 ZNF395 SERF2 SHANK2 DDX60L B2M FKBP2 PHLDA1
ATG101 FHIP1A C6orf141 MAF1 ARHGDIB DUOX1 ELF4 FKBP1A NFYA ONECUT3 DENND3 KLK7 SQLE SLC3A2 YBX3 ATIC RPS25 GART ZDHHC9 ZNF696 CAP1 TSN RBM42 MSANTD4 PPIA
MALSU1 MAGEF1 TMEM64 PEX1 CTSB POTEI AGAP1 SPOPL RNF8 MAP3K3 CPE CCDC110 STARD4 MT-ND5 RPL3 EIF2B4 ALK ZNF664 NABP1 H2BC18 B3GAT3 MT-ATP6 GALNT5 BBS9 HYAL2
NFKBIE STOML1 BCLAF3 GCNT1 IL6ST GUK1 UST MTHFD2L CDIPT BZW1 CST6 GPATCH2L FSTL1 SIRT3 PIGL GFUS RPL23A POLR2J ECI1 TRIB3 CTSV AP2M1 ARHGEF4 ABCB1

Low expression (100):
PRDM16 CSNK1G1 ZFHX4 SHPRH HDDC3 ADSS1 HSPH1 LTAP1 TULP3 AOC1 KMT2C RWDD2A METTL25 MT1X KIF26A BBS10 RPP21 MYH6 ACSL6 PLEKHJ1 KCTD21 BCOR BMP4 FMNL3 CD82
E4F1 PRR3 BAIAP2 HNRNPU ROR1 ZNF691 MYO15B PREX1 DOCK3 CCDC66 BOLA1 MIB2 KMT2B SIGIRR FBXL3 CMC1 MIEF2 MTERF2 NCKAP5L TNNC2 ETNK2 FBLL1 TSC22D2 EYS POLR1D
SYNGR2 PIP ZNF799 ZNF22 KICS2 HMGCR BORCS6 PVR PHC1 C2CD2L DERPC ABCA13 POLR1H GPR161 DDX46 MAST3 SLC25A52 DRC4 SYTL2 MICB EIF5A2 NOL3 ZNF652 SUPT7L NPHP1
C1orf122 NPEPL1 ADAM22 SLC4A3 TMOD1 MTF1 SNRPF CCN2 SEMA3A HEXIM2 HSBP1 ZNF189 PON3 DOLPP1 SARDH ANKRD16 HPS4 CALD1 MAZ RNF166 RAD23A PHYKPL BCKDHA AKAP6 SRD5A3
